# CPC013 VCAP 24H-BRD-K97764662-10.0

Organism: Homo sapiens
Source: Enrichr library LINCS L1000 Chem Pert
Set type: genes differentially expressed after treatment with a drug or compound
Resource: https://clue.io/

Up-regulated or higher (22):
- AAGAB (alpha and gamma adaptin binding protein)
- ABL1 (ABL proto-oncogene 1, non-receptor tyrosine kinase)
- ADH5 (alcohol dehydrogenase 5 (class III), chi polypeptide)
- AFM (afamin)
- AKT3 (AKT serine/threonine kinase 3)
- ALDH3B1 (aldehyde dehydrogenase 3 family member B1)
- ALG12 (ALG12 alpha-1,6-mannosyltransferase)
- ATXN7L1 (ataxin 7 like 1)
- AURKA (aurora kinase A)
- CETN3 (centrin 3)
- CRB1 (crumbs cell polarity complex component 1)
- DTL (denticleless E3 ubiquitin protein ligase adapter)
- GNB5 (G protein subunit beta 5)
- H4C4 (H4 clustered histone 4)
- HGF (hepatocyte growth factor)
- IGHM (immunoglobulin heavy constant mu)
- KAT7 (lysine acetyltransferase 7)
- KHDRBS3 (KH RNA binding domain containing, signal transduction associated 3)
- MAN2B1 (mannosidase alpha class 2B member 1)
- PLS1 (plastin 1)
- PRY (PTPN13 like Y-linked)
- SNCA (synuclein alpha)

Down-regulated or lower (21):
ABAT, ADARB1, B4GALT7, CALU, COCH, EDA2R, HNF4A, HSPG2, ID3, ID4, IMPDH1, IPO7, ITCH, KAT8, MTHFD2, MYO10, NOX4, NOX5, NUDT7, PTPN2, RFC2
